Organism: Homo sapiens
Source: Harmonizome dataset NIBR DRUG-seq U2OS MoA Box Gene Expression Profiles
Set type: drug perturbation
Association: gene-drug perturbation associations by differential expression of gene following drug perturbation
Measurement: gene expression by RNA-seq

Increased expression (4):
FAM110A, IL34, RPS16, CCT6A

Decreased expression (4):
- PLK3 (polo like kinase 3)
- ZNF544 (zinc finger protein 544)
- COMMD2 (COMM domain containing 2)
- RFWD3 (ring finger and WD repeat domain 3)

Gene set: AB-36-NS83_0.01uM
Dose=0.01uM, 3-chloro-N-(3-cyano-4,5,6,7-tetrahydro-1-benzothiophen-2-yl)-5-(thiophen-2-yl)-7-(trifluoromethyl)pyrazolo[1,5-a]pyrimidine-2-carboxamide, Nav1.8 (SNS/PN3) Sodium Channel Blockers targeting SCN10A (Novartis, 1356591)
Link: https://pubchem.ncbi.nlm.nih.gov/compound/1356591
